CPC012 HA1E 6H-mls-0425579.0001-10.0
Homo sapiens, Enrichr library LINCS L1000 Chem Pert

Set type: genes differentially expressed after treatment with a drug or compound
Resource: https://clue.io/

Up-regulated or higher (51):
- AAK1 (AP2 associated kinase 1)
- ADH5 (alcohol dehydrogenase 5 (class III), chi polypeptide)
- AGL (amylo-alpha-1,6-glucosidase and 4-alpha-glucanotransferase)
- ALG12 (ALG12 alpha-1,6-mannosyltransferase)
- ANK1 (ankyrin 1)
- ATN1 (atrophin 1)
- ATXN2L (ataxin 2 like)
- BCKDHB (branched chain keto acid dehydrogenase E1 subunit beta)
- C5 (complement C5)
- CCDC144A (coiled-coil domain containing 144A)
- CEP104 (centrosomal protein 104)
- CRY2 (cryptochrome circadian regulator 2)
- CTF1 (cardiotrophin 1)
- CTSS (cathepsin S)
- CXCL2 (C-X-C motif chemokine ligand 2)
- DDX19A (DEAD-box helicase 19A)
- DTNA (dystrobrevin alpha)
- EHBP1 (EH domain binding protein 1)
- EPHA3 (EPH receptor A3)
- ERG (ETS transcription factor ERG)
- HAVCR1 (hepatitis A virus cellular receptor 1)
- IL16 (interleukin 16)
- IL17RC (interleukin 17 receptor C)
- ITGB1BP2 (integrin subunit beta 1 binding protein 2)
- LDLRAP1 (low density lipoprotein receptor adaptor protein 1)
- LDOC1 (LDOC1 regulator of NFKB signaling)
- MARCHF1 (membrane associated ring-CH-type finger 1)
- MPZL1 (myelin protein zero like 1)
- NPEPL1 (aminopeptidase like 1)
- NPRL3 (NPR3 like, GATOR1 complex subunit)
- PKLR (pyruvate kinase L/R)
- PPP1R14B (protein phosphatase 1 regulatory inhibitor subunit 14B)
- PRDX3 (peroxiredoxin 3)
- PRX (periaxin)
- PSG1 (pregnancy specific beta-1-glycoprotein 1)
- REEP4 (receptor accessory protein 4)
- RPA1 (replication protein A1)
- RREB1 (ras responsive element binding protein 1)
- SERPINB13 (serpin family B member 13)
- SOS2 (SOS Ras/Rho guanine nucleotide exchange factor 2)
- SOX11 (SRY-box transcription factor 11)
- TAPBPL (TAP binding protein like)
- TBC1D1 (TBC1 domain family member 1)
- TBXA2R (thromboxane A2 receptor)
- TCP10L (t-complex 10 like)
- TEX10 (testis expressed 10)
- UCP3 (uncoupling protein 3)
- ZNF821 (zinc finger protein 821)
- ZNF839 (zinc finger protein 839)
- ZNF93 (zinc finger protein 93)
- ZNRF4 (zinc and ring finger 4)

Down-regulated or lower (37):
BAHD1, FRS2, BABAM2, CTNNA1, CYLD, PPIG, DFFB, PRKAR1A, CEP85, ELK4, PRKAR1B, ADD3, ADGRB1, BAG4, ACTL8, EIF2S2, CILP, ASMT, GP2, DRD1, C6orf62, DSP, ESRRA, EPB41L2, REX1BD,
ATG3, CELSR3, GATA3, DEPDC5, ELP4, HCG4B, EBF2, ASGR2, HBS1L, CACNB1, CHD3, DAXX
